# Cell-essential genes in SNU-201

Organism: Homo sapiens
Source: BioGRID ORCS
Library: Avana (CRISPRn, knockout, Cas9)
Format: Pool, negative selection
Genes scored: 17670
Analysis: CERES
Hit criterion: Score.2 (FDR) < 0.05
Study: Meyers RM (2017), PMID 29083409

To identify gene hits at an FDR < 0.05, ORCS estimated FDRs for the CERES Avana dataset using customized gold-standard positive and negative sets of genes. The custom positive set included genes essential in at least 90% of cell lines in both the CERES Avana dataset (PMID:29083409) and the 10 lines included in Bertomeu et al. (PMID:29038160). The custom negative set included genes essential in zero cell lines from one of the two datasets and in <=10% of the other dataset.

Hits (1784):
RAN, SNRPD1, CCT3, CDC123, PSMB3, RPL37, KIF11, EEF2, PSMD7, SARS1, PSMA3, PRPF19, PSMA1, PSMA6, PSMD14, GINS2, SNRNP200, NEDD1, DPAGT1, SF3A1, MASTL, PHF5A, SRSF2, RPL23, CDK1,
COPB1, RRM2, POLR2I, POLR3A, KPNB1, ANKLE2, RPS20, PDRG1, HAUS1, ETF1, DBR1, CDC45, RPL4, RUVBL1, SNRPB, WEE1, ESPL1, RPS15A, RPS29, SPC24, SMU1, TXNL4A, PCNA, RNGTT, CDC16,
ATP6V1B2, DONSON, EIF2S1, RPL11, SNRPF, LRR1, ATP6V0C, FARSB, TBC1D3C, RRM1, CHEK1, DYNLRB1, RPL12, WDR43, POLE2, POLR2L, KARS1, UTP4, RPS11, CCT4, CHAF1B, SF1, PPP1R12A, LTO1, UBL5,
OSGEP, NIP7, POLD3, POLR2E, BUB3, YARS1, TRMT112, MAK16, POLR1C, SNRPA1, RPS13, AARS1, VPS25, PAFAH1B1, RPS3, DNAJC17, CDC5L, CDK7, WDR77, RNPC3, KIF18A, SAP18, POLR3H, PSMB4, RPL10A,
MED30, SNAPC1, RPS16, PSMA5, NUDT21, SNRPE, CDCA8, SS18L2, ZMAT2, SF3B4, ARL2, CLNS1A, FBL, DDX49, DDB1, CIAO1, PSMB5, LSM2, PRELID1, TOP2A, CIAO3, RPS6, ATP6V1F, EIF3A, PUF60,
FAU, RACK1, PSMA7, DHX37, ARIH1, PRPF6, SRSF3, RFC3, RPLP2, RPL3, CDC7, ATP1A1, CDC23, CHMP2A, RPL24, XRCC6, XAB2, POLE, HNRNPK, RPS9, PPWD1, VCP, TRAPPC4, TUBGCP2, RCC1,
NCBP2, POLR2J, INTS11, SUPT6H, ATP6V0B, RPL9, CDC20, CDC27, RBM22, SNRPD2, SF3A2, PRPF38A, BIRC5, PRMT1, PFDN2, POLR2B, TINF2, PRPF8, ZPR1, NCAPG, NACA, ARMC7, RAE1, TUBB, ANAPC11,
HYOU1, HAUS5, SRSF7, SBDS, EIF3G, UTP15, SNW1, SNU13, PSMD4, RPS19, RABGGTA, XPO1, HNRNPH1, DNAJC9, RPL27, SF3B3, ZNHIT2, SDE2, RPP21, PRMT5, SNAPC5, EXOSC8, TARS1, SRP54, ALDOA,
COPB2, WDR82, HINFP, LYRM4, NEDD8, MTBP, GPN1, RFC2, RPS25, MMS22L, PLK1, MED11, EIF5, PABPN1, RBM8A, USP5, ELOB, RSL24D1, BUD31, RPL18, RRP12, RPLP0, COPA, LSM8, AIRIM,
EIF3CL, ATP6V1A, TIMM10, ECD, UBTF, COPG1, ANAPC2, MCM5, NDC80, PRPF31, POLR3K, SF3B5, RPAIN, POLR1A, TRAPPC3, PRPF38B, RUVBL2, NFS1, U2AF1, SF3A3, POP5, ANAPC4, SSRP1, PPP2R1A, RPS8,
SNRNP25, NOC3L, NOP58, DTL, RPL14, TBCB, DYNC1H1, TIMELESS, MARS1, ALG11, WARS1, RPS24, EIF1AD, LUC7L3, METTL16, PFDN6, PCBP1, TRAPPC1, YJU2, DDX56, PSMA2, RPL8, CARS1, CWC22, TBC1D3H,
BRF2, TCP1, EIF3B, NARS1, NUP85, SYS1, DDX55, EIF2B2, POLR2A, RPS28, PDCD11, ORC6, SOD1, U2AF2, MIS18A, FEN1, EIF4A3, CLTC, PDCD2, INCENP, MTREX, MED8, SSU72, RPL27A, SMC4,
GGPS1, INTS9, NSF, DHX15, PRIM1, INTS3, RPL17, SRBD1, RPA2, PMPCA, BORA, PSMG4, NIFK, NAA50, RPL19, CPSF1, SEC61A1, POLR2C, RABGGTB, GINS1, RACGAP1, CHMP6, RBM25, NUP93, ECT2,
GPN3, CENPW, SAE1, KRR1, RPL32, MIS18BP1, GEMIN5, TAF1C, CDCA5, DAD1, PCF11, GTF2B, BMS1, TSR1, DHDDS, FCF1, TOMM22, EIF4A1, RPS17, DDX24, POLR2D, USP36, FOXD4, WDR75, HSPE1,
NELFB, YRDC, POLR3B, SPC25, ISCU, EEF1A1, HSPA9, EIF3E, UTP20, WDR74, SCFD1, GPN2, DDX10, SART1, CAPZB, TRAPPC8, PMPCB, TRNT1, CRCP, CCNA2, RPL7A, PAK1IP1, RPL31, TONSL, CNIH4,
NCAPD3, RPL7, AURKB, NUS1, TUT1, SF3B1, NOL10, TPX2, RPL18A, QARS1, SPOUT1, PELP1, DUT, PSMC6, CPSF4, MCM2, PSMB2, CSTF3, RMP64, EIF3I, LSM7, IMP4, CFAP298, RPA1, UBR4,
NUTF2, NRDE2, MTOR, WBP11, DCTN5, MCM6, CLP1, MCM7, BANF1, HNRNPC, PPP1R8, GAPDH, PSMC3, URB1, SEC13, SBNO1, RPA3, LETM1, HDAC3, SLU7, COPS6, HAUS3, SLC39A7, ATP2A2, ZMAT5,
RSL1D1, SNAPC2, FAM25G, PSMD13, CHERP, HAUS4, HEATR1, CTNNBL1, EXOSC4, PSMB6, BRIX1, TRIAP1, AURKA, CDC37, SRP14, RBM39, NOP16, PWP2, PCBP2, RPL23A, RPS27A, MDN1, CDT1, RAD21, CTCF,
GTF2A2, RBM17, TXN, CPSF3, CHMP4B, UBC, NUP43, SAP30BP, PMF1, RPP30, EIF3M, RPP40, KIN, SACM1L, XRN2, CKAP5, SNRPC, RPS14, THAP1, SNRPG, LONP1, COPS5, GTF3A, POLR2F, BYSL,
LMNA, PSMA4, TTC27, CENPK, PSMD1, ELP5, TUBGCP4, CSE1L, EIF3D, ZNF207, PYROXD1, ACTL6A, GUK1, ST20-MTHFS, ANAPC1, RPS3A, IK, DDX42, PAXBP1, DDX41, SMN2, DYNC1I2, PRC1, DHX33, CIAO2B,
WDR18, GRB2, MYC, TERF2, BUD23, ERH, MCM4, DCTN6, AFG2B, RNMT, TUBG1, ITGAV, RBBP6, CPSF2, ACTR1A, PKMYT1, MED17, PPP1R10, RPL37A, EPRS1, SNRNP27, DHX8, SF3B2, NAT10, IMP3,
HSPA5, SMC2, H2BC11, POLD1, PSMC5, GBF1, ACIN1, RPS12, PHB1, TUBGCP3, CCT2, PI4KA, SART3, TARDBP, FNTB, IARS1, NUF2, MED6, SON, THOC1, SMC3, CDK9, EFTUD2, WDR3, NUP133,
ATP6V1G1, TOP3A, PRELID3B, DDX54, SNRNP35, ARGLU1, SRSF1, SENP6, PSMD6, CCNH, SMG6, SNRPB2, IPO13, EXOSC6, NOP2, THOC3, SPCS3, BUB1B, ALG1, NVL, KIF23, H3C15, WDR55, SGO1, CIAPIN1,
EXOSC2, RPL36, ESS2, PHB2, THOC7, CTDP1, TUBGCP6, RPL5, POLR2K, RBM48, WDR1, SRSF11, ARCN1, NAPA, NOB1, NOP56, MAT2A, RRS1, CENPN, POLR2G, CSTF1, KCMF1, MZT1, THOC5, NCBP1,
SPCS2, HNRNPU, CDC6, SFPQ, DARS1, GSPT1, PREB, ZNF830, CHD4, TOMM40, PAM16, NOP10, TAF6, GARS1, TPR, NOC4L, POLR3F, COG3, WDHD1, PPP1R2, CRNKL1, PSMC1, GINS4, RPN1, EBNA1BP2,
SNRPD3, MFAP1, TBCC, EIF2B3, UBE2L3, UBE2M, CSNK2B, ISY1, DCLRE1B, RBM19, RIOK2, ALG2, TUBGCP5, SNIP1, NXF1, ATP6V1E1, PPA1, RPS18, RPS23, ACTR2, CHAF1A, NCAPH2, RRN3, SMNDC1, PPP4C,
MRTO4, NMD3, POLR1F, RPL15, PSMB1, UTP18, CCT5, CCT6A, NLE1, UPF2, LSM6, ZBTB35, RPL35, POLA2, PPAN, RBM14, SUPT16H, CENATAC, PPIL4, NUP155, INTS7, TMEM258, DHPS, SYMPK, TNPO3,
NRF1, DMAP1, HSPD1, PSMB7, PABPC1, YY1, PSTK, STX5, TBL3, EIF3F, IPO7, WDR5, URI1, CNOT3, SMG1, RANGAP1, EWSR1, FERMT2, NDOR1, GOSR2, MED22, GTPBP4, COPZ1, SNAPC3, POLD2,
ZC3H8, HARS1, BOP1, MNAT1, SLC7A6OS, TSPYL5, VHL, YKT6, NHP2, DNM2, AFG2A, SYF2, ZBTB11, UQCRH, ANAPC15, KANSL3, RPAP1, TRAPPC11, OIP5, UFD1, EIF2B4, RBBP8, SNRNP70, NOP14, ABCE1,
INTS1, INTS4, RPTOR, CTR9, U2SURP, DPH3, GINS3, USPL1, RPL26, PSMD3, RFT1, RPL38, CUL2, PPP1R7, NAA15, SRRM1, TANGO6, GTF2A1, RPL13, KIF18B, MMS19, DDX11, SUPT5H, RBMXL1, CPSF6,
GTF2F2, ACTB, PSMG3, TMED2, GPX4, HAUS6, ELP6, WDR70, EIF2B1, WDR25, TBCD, TICRR, DTYMK, PSMD11, UBA2, TSEN54, SEH1L, RPL6, RNPS1, NUP205, NPAT, DDX47, ZNF559, RFC5, AQR,
GRPEL1, WDR12, GNL2, CNOT1, CEP192, KRI1, ANAPC5, MPHOSPH10, CDK11A, TRAPPC5, ALG14, GTF2E1, NOP9, RPS15, TAF5, SEC61G, MED4, SEPSECS, VARS1, RGPD6, NOL9, HSPE1-MOB4, AK6, CCDC86, POTEG,
NFYC, DDX23, RPL41, CTDNEP1, NOL6, SPDL1, RPAP2, PPP6C, HNRNPM, RPLP1, COPS3, ELP3, CENPT, PLRG1, BUD13, DICER1, HIRA, FAM86B1, CHMP3, VMA22, PAF1, NCAPG2, LSG1, PSMD2, FARSA,
TP53RK, LRRC37A3, RPS7, EP400, VRK1, UTP3, POLR2H, RTCB, DDX18, EEF2KMT, EIF6, RPSA, ANKRD20A2P, ELP1, VIRMA, NOL12, RPP14, EXOSC10, POLR3E, STRAP, DDX51, SNUPN, EIF3H, COPS8, NELFA,
GEMIN6, TAF7, GET3, SMARCB1, GFER, ORC1, ZNHIT3, BANP, ILF3, FMC1-LUC7L2, UFM1, TMED7, TXNRD1, SRP72, JAZF1, CINP, BRF1, ACTR10, SUGT1, PFDN1, PES1, SNAPC4, DDX20, MCM3, SKA3,
UPF1, TAMM41, TEN1, HYPK, RTF2, MAD2L2, EXOSC5, PRPF4, PRPF40A, AHCTF1, TOE1, MCMBP, JUN, PGAM1, RRP7A, CACTIN, LTV1, DCTN2, RIOK1, SETD1A, INTS6, POLR1H, LSM4, CWF19L2, HJURP,
KTI12, ILF2, CMTR1, DDOST, UBE2N, EXOSC1, HSCB, CCT8, NUCLEOLIN, TIPIN, ACTR8, RPS2, VPS13D, HAMP, GJA3, CWC27, PGS1, PRPF3, PPIL2, CCDC174, TMED8, GTF2H1, TUBA1C, NUP214, SRFBP1,
MED18, CEBPZ, IFITM3, AGAP5, CHORDC1, LSM3, UTP11, DNAJA3, NUP98, GNL3, KRABD5, NFYB, NOL7, CCNK, HMGN2, METTL14, SHQ1, TIMM23, RBM28, CHCHD4, CDAN1, NUBP2, METTL3, POLR3C, NCAPD2,
XPO5, XRCC3, SNAP23, EEF1G, CHCHD1, AFG3L2, UBE2I, GTF2H4, BCLAF1, GOLGA6A, VPS28, TSG101, NCKAP1, SNF8, EIF5B, NSA2, GPS1, SLC35B1, ZNF492, CENPA, AGAP6, KRTAP5-7, MARS2, IPO11, IARS2,
SF3B6, GGTLC2, POP7, TPT1, DNAAF10, MLST8, RAC1, VMP1, PPARGC1B, NMT1, TAF1D, TACC3, SFSWAP, FBXO5, KIF2C, RBBP4, TFIP11, NAE1, ANKRD11, TMA16, ESF1, TTC1, TSEN2, TBCA, DIS3,
ZNG1B, NCAPH, CHMP5, POLR1B, LSM5, POT1, DDX6, UTP23, SMG5, NUBP1, KAT8, MED26, GTF3C2, YBX1, TGS1, DDX59, PRKRA, STN1, CDC73, DSN1, TTK, RPL17-C18orf32, LARS1, PCID2, H3-3A,
TICAM2, CCDC59, PSMD12, NOLC1, PTPN11, DHX9, ALYREF, PWP1, PNN, ACTG1, PRDX1, SUPV3L1, OTOP1, PTPMT1, RCL1, NPLOC4, DERL2, VPS41, GRWD1, HAUS8, BRD4, NUDC, POLR1E, NRBP1, ZC3H18,
MCM3AP, TIMM9, CEP131, SDC1, RPS21, NOP53, NOTCH2NLA, PSMC4, YARS2, STRN, EPN3, HNRNPL, CDK2, MRPL21, HMGCS1, H3C13, SRP68, TLN1, BCAS2, SUGP1, ATF4, CDIPT, INS, RPE, RAD51,
PPIE, ZCCHC9, VMA12, ELAC2, RRP1, TRPV3, DR1, RTRAF, TTI1, PTK2, ROMO1, SRP19, RPL34, SRPRA, NBEAL1, NUP62, INTS5, ELP2, NUP88, GET1, RBBP5, EIF5A, CDK6, NUP160, SNRNP48,
TXNL4B, ZNF236, CUL3, MOG, DENR, SRP9, TUBB8, CBX1, SOX9, TERF1, XYLT2, EEF1B2, MRPL49, DCTN3, CSNK1A1, OR1E2, NUCB1, CENPC, AATF, YJU2B, FIP1L1, KAT5, LCE1C, RBAK-RBAKDN, ATP5F1B,
GALP, TRRAP, DNAJC8, THG1L, TMED10, ZCRB1, RBM42, MEPCE, PPP1R11, AQP7, RPN2, MRPL27, PNKP, POP1, NUP107, CDC40, YAE1, PSMC2, EIF4E, CYFIP1, PPP1CB, GPHRA, NDC1, ELL, BCL2L1,
VPS51, BARD1, C3orf38, GNB1L, RHOQ, OR5K2, DDX21, NUP153, COG1, RAD51C, RBX1, POLR3D, PNPT1, PGD, H2BC13, RPS5, GAK, WAC, H2BC4, NAA20, SRSF10, EIF4B, ZNF574, MAD2L1, ERCC2,
EXOSC9, NBPF3, RAD9A, NSL1, EEFSEC, H2AC12, RUMY2, TRMT5, NUP54, NHLRC2, CSDE1, MED7, YPEL5, UBA5, CCT7, CDC42, NKAPD1, KCTD10, ATR, ZNHIT6, HGS, PSMD8, MINDY2, SSB, IPO9,
DLG1, PDE4DIP, RFC4, RNF4, MSTO1, LSM11, SEM1, THOC6, GSTT2B, KLC2, TOP1, IFITM2, HECTD1, NELFE, EXOSC7, NOM1, TIMM13, ZFP90, ANAPC13, NOPCHAP1, ATP6V1D, FGF10, MIS12, UBA52, LINC03124,
PPRC1, OR1J1, ERCC3, BCCIP, NBAS, CHGA, EIF2B5, GEMIN4, RPF2, GCN1, RPF1, OR2M3, EIF3L, CDC25B, RANBP2, METTL1, ABCF1, ZFC3H1, RPS19BP1, RPL28, CAP1, NUP35, STX18, AP2S1, COPS2,
OR7A10, SLC25A10, RPL7L1, PPP1R15B, MEAF6, PPM1E, NPM1, BUB1, PFDN5, TTI2, EXOC5, ASB4, FDXR, USP39, TNPO1, INTS2, RPS27, COX5A, COPS4, TPP2, ZSCAN20, TOMM20, ARGFX, AKIRIN2, ATP5MF,
MRPL33, DIMT1, IFT70A, OLFML3, FNTA, EIF2S2, PSD4, TRAPPC13, PSMG2, RPP25L, SOX10, SRPRB, RPP38, GTF2E2, TTC4, ARPC3, NDUFAB1, PLK4, TIMM44, ATP5F1C, H2BC6, CUL1, NGDN, PPP2CA, GTF2H2C,
EFL1, PRPF18, CNEP1R1, ADAT2, SMCHD1, RNF41, DHX16, EXOC4, ARRB1, MTPAP, RMI1, RNF14, H2BC14, AP2M1, MED28, PELO, CKAP2, MED20, SMC6, ZNF407, RPL30, NSMCE1, MYBBP1A, MRPL53, SYT15,
CCND3, COG2, GEMIN7, EIF4G1, KRT10, SURF6, MAEA, TNNT2, CHMP1A, CTU2, MRPL4, TELO2, LENG8, ZNF14, EXT2, TIMM29, TFDP1, TPRKB, RRP15, BRCA2, DPF2, RAD17, NAA25, SLC39A5, YTHDC1,
BTBD9, MYADM, SLC7A8, CHMP7, ISG20L2, SEC16A, MRGBP, PLEKHN1, MKNK1, OR2T3, PHAX, MRPL10, ZNF335, OR1D2, PISD, GTF3C6, SLC35B2, TSEN34, ZNF254, MRPS23, HSPA14, PPY, PARS2, SKIC8, SOD2,
CTAGE9, TIMM22, PPIA, RPAP3, PDPK1, GET4, SDHAF2, LURAP1L, PRRC2A, ETFB, H2AC4, OR11H1, POGZ, CNN2, MRPS21, TSFM, SDHD, LRRC37B, ZNF468, PIK3C3, SERBP1, FKBP3, WTAP, NUFIP1, FAF2,
MED21, BTF3L4, NR2C2AP, ICE1, NOC2L, XRCC5, ISCA2, MOCS3, UBA3, PSMG1, WNK1, BDP1, KRTAP4-2, TAF10, ZFP1, PTPA, H2AC13, MAGOH, STRIP1, PSME1, PLA2G10, GOLGA6L1, TAF8, NSMCE3, SMC5,
CCND1, NAPG, JMJD6, GGNBP2, OR8D1, KCNC3, SEC62, MRPL43, SYVN1, RSAD1, RAC3, SACS, FTSJ3, MYO1H, DOLK, CFL1, MRPS16, ORC5, NUP58, CENPE, RTF1, OR7D4, HMGCR, AHCY, SRF,
FAAP20, RAD51D, INTS14, ATP5F1D, ARPC4, URB2, BCAR1, GAR1, WWTR1, KDM8, NELFCD, HERC2, ADSL, TEPSIN, SPRTN, CCDC144NL, ZNF382, GLE1, EXOSC3, ACTR6, FOXL2, PFDN4, SRRM2, LIN52, DSCR4,
BICDL2, PPP1R14B, COPE, TBC1D3B, KNL1, RAD52, KLHL11, MRPS11, HSP90B1, ZNF676, GPR137C, LRPPRC, ST20, EMC7, UNC50, WDR46, KANSL2, DRAP1, FAM32A, NOS1AP, RPL36AL, NAF1, ZNF442, DDX27, GPAT2,
PPP1CA, ZNG1C, DDX5, PDCD7, PKM, 729574, USP10, ATP6V1C1, TROAP, EXOC2, FRG2, UBXN4, OR6F1, SETD5, MRPS5, WDR7, UBAP1, VEZT, CLSPN, MRPL14, TUBA1B, METTL17, ITGB7, SNRNP40, PPIH,
FNBP4, COG4, DPY19L2, THAP11, HMGB1, TOPBP1, TPI1, PRKAR1A, LIMS1, H2BC18, SLC16A5, RPL13A, LIN9, AAMP, DNMT1, PTPN23, GYS1, ORC4, NUMA1, POU5F1B, SKP1, SARNP, SASS6, MRPS7, MIMS1,
NDUFS5, NPB, PNPLA6, TCOF1, ZNF511, DBF4, OSBP, MVK, ANAPC10, HLA-C, UBE2D3, SNRPA, ZNF317, CCDC9, CENPS, E4F1, CTC1, ACTR1B, ARFRP1, ALG1L1P, INTS12, DHX36, ZNF692, RNF5, MRE11,
ANKRD36, TAF2, PRODH, INTS13, GTF3C1, C19orf53, ZNF816-ZNF321P, NOL11, SEC23IP, UQCRFS1, DGCR8, APC, CCNL1, DGKE, RINT1, PYM1, RNF40, TAF1B, SKA1, NUMBL, STAT5A, HCRTR1, PRDM10, ELMO2, IYD,
MRPL12, SAMM50, LIN54, WSCD2, PDCD6, TUBB3, CDYL, C1D, CCDC6, WBP1, API5, CENPH, ZRANB2, OSTC, OR7A17, SPTSSA, MTRNR2L1, DNTTIP2, KIF20A, FAM133B, NASP, WDR26, MED29, ADNP, RIC1,
MXRA7, MIB1, RARS1, INTS8, CFDP1, VCL, CRIPTO, URM1, UTP6, EXOC3, VPS37C, LTBP3, PPAN-P2RY11, RSRC2, SEC61B, GTF2H2, CNOT11, POLR1G, GSDMA, NBPF11, EIF3J, EXOC8, KIF14, TUBA1A, DEK,
TMEM127, AGBL4, TMSB10, EIF4E2, CORO7-PAM16, CCDC43, GTF3C3, TRA2B, CEP55, IMPDH1, THAP12, ARID3A, BRK1, GABPB1, CFD, PTCD3, ZC3HC1, KMT2D, DIDO1, GPATCH1, DCTN4, AAAS, C1QTNF4, TRMT61A, E2F3,
SPATA31A6, REV3L, SEC63, LSP1, TMX2, RPRD1B, ATP5F1E, SSBP3, ATP5MC1, TRNP1, GGT1, HMGA1, EEF1E1, DNAJC11, OR4F4, CYCS, UROD, UBALD1, MED9, GLMN, RNF20, NPM3, INTS15, UBE2H, KRT18,
ELP4, DPPA5, AASDHPPT, PPP2R3C, TIMCC, PABPN1L, ARMC6, USP37, MAD2L1BP, BRCA1, SIN3A, USP7, DAZAP1, GPR61, TFAM, PDGFRA, PPIL1, IGSF3, PPP4R2, CHLSN, ITGB5, TBP, TWF1, MED31, MRPL18,
DCTN1, UBE2C, PDAP1, SCNM1, ATP5ME, PDCD6IP, CADM4, RANBP3, TIGD3, TBCE, CRLS1, PARVA, CMPK1, NEMF, H2AC20, TRAIP, HECTD2, MRPL34, DDX19A, PC, CSH2, MKRN1, SGSM2, COL11A2, OR2T5,
TARS2, ASF1A, ALG12, PGBDF, ITGB3, SYNPO2L, SCAF4, MRPL45, ZW10, CRKL, METAP2, NPIPA1, WBP4, EXOC1, PRKRIP1, H3-3B, SLC25A18, MRPS35, FGFR1OP2, MRPS27, GTF2H3, HES5, ERICH6B, NAGLU, MAFF,
TAF1A, MOK, NFRKB, MZT2A, SDAD1, GON4L, GMPPB, KANSL1, VPS4A

Cells: SNU-201 (Glioma Cell Line)
Setup: Timecourse, 21 Days
Phenotype: cell proliferation
